Experiment: XBP1 KO MOUSE GSE40273 CREEDSID GENE 1060 UP
Species: Mus musculus (genes given as human orthologs)
Database: ChEA3 benchmark signatures
Content: genes that go up after a single transcription factor is knocked out, knocked down or overexpressed (GEO study)

Genes (194):
ALDOA, EIF3F, RPL10, H4C14, CTBP1, CD74, MKNK2, RPL13, CD3G, LY6D, H3C3, HSP90B1, RPL13A, EDF1, NECAP2, HMGA1, GADD45B, FXYD5, RPL8, HSPA8, CALM1, EEF1B2, NME2, S100A6, CORO1B,
ARL1, UQCRFS1, MDH1, RPL38, ATP5F1B, GNB2, PSMA3, ATP5F1C, LTB, COTL1, DYNLL1, C12orf57, SOD1, EPHX1, RPSA, RPLP0, CD37, PPP1R14B, DRAP1, IGKC, RPL28, LCP1, IFI30, LAPTM5, EIF5A,
H2AZ2, ATP6V0C, RPS9, RPL41, RPL5, S100A9, RAC2, SYNGR1, RPL24, LBR, AHSA1, H3-3B, RPS14, CCT2, TAF10, RPS5, CD82, PSMB4, TLN1, CALR, CST7, PSME1, MRPL52, RNF187, YWHAB,
HSP90AA1, PCBP1, RPL36, CYBB, ACOT7, FAU, S100A11, NACA, MSMO1, CANX, SCAMP3, AKR1A1, RABAC1, LSM4, GAPDH, PGK1, RPL29, CDK2AP2, ACTN4, CD79B, CTSD, GPX1, PRDX2, SRGN, CXCR3,
CD79A, PPP1CA, PPIA, TSPAN13, NDUFB11, H2AC7, LRP10, EIF3G, VPS28, RPL9, TAGLN2, H2AC21, CYC1, WDR1, EEF1D, EVL, CD3D, HINT1, RPN2, GNAI2, SNRPB, CYB5A, PTBP1, JCHAIN, LY86,
CFL1, TLE5, SLC4A1, S100A10, REEP5, RPL19, H3C6, ATP5F1D, AP1M1, TUBA1C, MYL12B, RPS2, AUP1, ABHD17A, GLRX, TIMM13, NHERF1, RPLP1, PTMA, CHCHD2, TNFRSF1B, CTSZ, ALAS2, JUND, PSAP,
HSP90AB1, PSMB3, RPL17, TENT5C, ATP5F1E, NR1I4, GPX4, RPL7A, PIGQ, RPL3, UBA52, KCNA3, ATP5MC2, PDCD6IP, PCBP2, NOP53, CD3E, RPS24, THY1, RPL18, MIF, PPDPF, H3C10, CST3, IFNGR1,
NDUFA10, RAC1, NUTF2, EIF3H, RPS18, ATOH7, RNASEK, UBC, UQCC2, GSTP1, PRKACB, RPS12, ACTR3, RPS4X, RNA28S5, H3C11, LDHA, CXCR4, H3C2
